# Streptozotocin-138 mg/kg in Saline-Rat-Liver-5d

Organism: Rattus norvegicus
Source: Enrichr library DrugMatrix
Set type: genes differentially expressed in rat or human cells and tissues after a compound
Resource: https://ntp.niehs.nih.gov/drugmatrix/

Up-regulated or higher (290):
Abcb11, Abhd2, Acaa2, Acadl, Acadvl, Acox2, Acsl4, Acta1, Actn2, Adamts1, Adh1c, Adora3, Adss2, Aif1, Akr1a1, Alas1, Alb, Amfr, Ammecr1l, Apoa1, Apoc1, Apoo, Araf, Arhgap21, Asgr2,
Atp1b1, Atp5f1d, Atp5mc3, Banf1, Baz1b, Bsg, Btg2, C13h1orf115, C1qa, C1qc, C2, C3, C4bpa, C9, Capg, Cavin3, Ccl22, Ccl6, Ccng1, Cd74, Cdc50a, Cdh1, Cdipt, CES5, Cideb,
Ckm, Clic2, Clu, Coa5, Cotl1, Cox6a2, Cox8b, Cp, Cpeb4, Cpt1a, Cryab, Csrp3, Cstb, Cul3, Cxcl1, Cxcl12, Cxcl9, Cyb5a, Cyp1a2, Cyp2c6, Cyp51, Dcaf4, Decr1, Degs1, Depp1,
Diaph1, Dlc1, Dnase1l3, Uox, Dram2, Ece1, Egfr, Eif2s1, Eif5, Emc3, Epb41l5, Ephx2, Esd, F10, F5, Fabp1, Fbxo22, Fcgr3a, Fhl2, Flna, Fth1, Furin, G6pc1, Gadd45a, Gars1,
Gbe1, Gck, Gda, Glmp, Glod5, Gnb1, Gnmt, Gpnmb, Grhpr, Grn, Gsta2, Gstt3, Hacl1, Hadh, Hadhb, Hand1, Hck, Hmga2, Hmgn1, Hnrnpm, Hp, Hprt1, Hspa8, Hspb6, Hspb7,
Imp3, Inmt, Isca2, Itih4, Jun, Kgd4, Klf9, Pnp, Klkb1, Kmt2b, Lamp1, Lamtor2, Larp4b, Lcat, Lcn2, Ldhb, Lgals3, Lgals3bp, LOC100125365, LOC100910973, LOC120101643, LOC312678, LOC679725, LOC690109, LOC690768,
Lrp1, Lsm14a, Lsr, Ly86, Lypla1, Mag, Map2k5, Marchf6, Mat1a, Mpp1, Mrpl15, Mrpl16, Mrpl28, Msmo1, Mtarc1, Mvd, Mybpc3, Myl3, Naxe, Ndufa10l1, Ndufa5, Nfe2l2, Nipsnap1, Nit1, Nlgn2,
Nme6, Nr2f6, Nrep, Oas1k, Orm1, Pabir1, Papss2, Pck1, Pdia5, Pdpk1, Pecr, Pemt, Per1, Pfkfb1, Plac8, Pmpca, Pnpla2, Popdc2, Prdx4, Prkd3, Proc, Prodh2, Prpf4b, Prpsap2, Psma4,
Psmb10, Psmb3, Psmb4, Psmb9, Psmd13, Psmd2, Psme1, Psme2, Pts, Pxmp2, Pyroxd2, Rarres2, Rbbp6, Rbis, RGD1309362, Rnase4, Rnd2, Rnf128, Rpl12, Rpl39, Rps15, Rps3a, Rsrc2, RT1-Da, RT1-DMb,
Sar1b, Sdc2, Sdf2l1, Sdhb, Sds, Serpina3c, Serpina3m, Serpina3n, Serping1, Sert1, Skap2, Slc25a25, Slc25a30, Slc25a4, Slc38a3, Slc40a1, Slco2b1, Smad5, Sod2, Son, Sorbs1, Sparc, Spcs3, Spp2, Sptbn1,
Srd5a1, Stac3, Stat3, Stk10, Sts, Sult1e1, Tagln2, Tceal9, Tgoln2, Tmed7, Tmem176a, Tmem256, Tmem50a, Tmpo, Tnni3, Tns1, Tob2, Top1, Tor1aip1, Trpm7, Tsc22d1, Tsku, Tst, Ttn, Txn1,
Txnip, Tyrobp, Ubl3, Ubl4a, Ubr7, Ugdh, Unc50, Uqcc2, Vegfa, Vim, Wbp2, Xylb, Ywhag, Ywhah, Zfp36l1

Down-regulated or lower (310):
Aadat, Abtb2, Acadm, Acly, Acox1, Acsl1, Acsl3, Actr10, Adhfe1, Adipor2, Adtrp, Ahcy, Akap4, Akr1c14, Akr1d1, Akr7a3, Aldh3a2, Amacr, Anapc5, Ang, Aox1, Apcs, Apoa2, Apoa5, Apoe,
As3mt, Asgr1, Aspg, Atp5mc1, Atp5mc2, Atp5mf, Atp5pb, Atp5po, Atp6v0b, Avpr1a, Babam2, Bckdhb, Bet1, Bkgd, Bri3, Btf3, Bzw1, C18h18orf32, C4bpb, Ca3, Calm2, Canx, Cbs, Ccs, Cd1d1,
Cd302, Cd63, Cdc42, Cdo1, Cept1, Ces1c, Cfi, Chkb, Chpt1, Cldn3, Clk4, Clp1, Clta, Cltc, Cmpk1, Col18a1, Commd6, Commd9, Comt, Cox18, Crem, Crot, Csad, Cth, Ctsh,
Cyp2a2, Cyp2c11, Cyp2c22, Cyp2e1, Cyp3a18, Cyp3a23-3a1, Cyp4f6, Dcxr, Ddc, Dgat2, Dhtkd1, Dmgdh, Dnaja2, Dpys, Dstn, Dynll2, Ebp, Ebpl, Echs1, Eci3, Eef1b2, Ei24, Eif2s2, Enpp2, Ephx1,
Ethe1, Exosc4, Fabp7, Fah, Fahd1, Fasn, Fbp1, Fbxo9, Fetub, Fgb, Fh, Ftcd, G0s2, G3bp2, Gamt, Gc, Gckr, Gclc, Gclm, Gdi2, Gjb1, Gk, Gls2, Gnpnat1, Gstm1,
Gtf2h5, Gusb, Hao2, Hibadh, Hsbp1, Hsd17b12, Hsd17b2, Hsd17b6, HSD3B, Hsd3b7, Hspe1, Ibsp, Icam1, Ier2, Il1rap, Ilk, Inhbe, Insig2, Itih3, Ivd, Khk, Kynu, Lamp2, Ldha, Ldhal1,
Lgals8, Lipc, Lrpprc, Ltap1, Macroh2a1, Maob, Mgst1, Mif, Mpc1, Mpst, Mrpl11, Mrpl27, Mrps23, Mst1, Mtch2, Naxd, Ndfip1, Ndufb7, Ndufs7, Ninj1, Nit2, Nlrp6, Nme3, Nqo1, Nr1h3,
Nsdhl, Nt5e, Nubp1, Nupr1, Os9, Osgin1, Otc, P4hb, Pah, Pbld1, Pccb, Pdcd6ip, Pdia3, Pdia4, Perp, Pgam1, Pgap2, Pgap6, Pgk1, Pgrmc1, Phb2, Pigr, Plg, Plpbp, Plrg1,
Pmvk, Pnrc2, Pon1, Pon2, Ppif, Ppp1r3c, Prdx1, Psma1, Psma2, Psma5, Psma6, Psmc1, Psmd6, Psmg1, Pttg1ip, Rab5if, Rack1, Rad23b, Raly, Rbp1, Rcbtb2, Rcl1, Rdh16, Retsat, RGD1561181,
RGD1564906, RGD1565157, RGD1565889, Rida, Rnf130, Rnls, Rpl10, Rpl10a, Rpl29, Rpl32, Rpl6, Rps11, Rps17, Rps19, Rps8, Rpsa, Sc5d, Scarb1, Sccpdh, Sdhd, Sec11a, Sec11c, Sec22b, Sec23b, Selenof,
Selenoi, Sephs2, Serp1, Serpina10, Serpind1, Shmt2, Sigmar1, Slc16a1, Slc22a1, Slc22a18, Slc25a20, Slc37a4, Slc6a13, Slco1a1, Smim14, Smpd1, Snrpel1, Snw1, Snx5, Sod1, Stard10, Stmp1, Sub1, Suclg1, SULT1C1,
Sult2a1, Sumo3, Swi5, Tacr1, Tbce, Tcp1, Tfam, Timm23, Tm4sf4, Tmbim6, Tmed2, Tmed9, Tmem14c, Tmem205, Tmem97, Tpt1, Tram1, Trir, Tspan12, Tuba1b, Txndc15, Ubqln1, Ufsp2, Ugp2, Ugt2b15,
Uqcrc2, Uqcrh, Urod, Uso1, Vdac3, Vkorc1, Vmp1, Wdr18, Wfdc2, Zfyve21
